Gene list: BRD-K65983740_-666_MCF7_24.0_h_10.0_um
Species: Homo sapiens
Database: Harmonizome dataset LINCS L1000 CMAP Signatures of Differentially Expressed Genes for Small Molecules
Set type: small molecule perturbation
Association: gene-small molecule associations by differential expression of gene following small molecule perturbation
Measurement: gene expression by L1000 assay

Increased expression (50):
- CADM1 (cell adhesion molecule 1)
- NFKBIA (NFKB inhibitor alpha)
- IER5 (immediate early response 5)
- TP53 (tumor protein p53)
- WDR45 (WD repeat domain 45)
- CDKN1A (cyclin dependent kinase inhibitor 1A)
- IGFBP7 (insulin like growth factor binding protein 7)
- H2AC6 (H2A clustered histone 6)
- SEMA3C (semaphorin 3C)
- DDIT4 (DNA damage inducible transcript 4)
- BTG2 (BTG anti-proliferation factor 2)
- AREG (amphiregulin)
- CCNG1 (cyclin G1)
- H2BC21 (H2B clustered histone 21)
- SOX9 (SRY-box transcription factor 9)
- GADD45A (growth arrest and DNA damage inducible alpha)
- CPE (carboxypeptidase E)
- SNAI2 (snail family transcriptional repressor 2)
- ATF3 (activating transcription factor 3)
- ZNF91 (zinc finger protein 91)
- RAP1GAP (RAP1 GTPase activating protein)
- KLF6 (KLF transcription factor 6)
- DUSP3 (dual specificity phosphatase 3)
- PTP4A3 (protein tyrosine phosphatase 4A3)
- ZFP36L2 (ZFP36 like 2 zinc finger CCCH-type)
- ATP1B1 (ATPase Na+/K+ transporting subunit beta 1)
- OBSL1 (obscurin like cytoskeletal adaptor 1)
- FCGBP (Fc gamma binding protein)
- DUSP4 (dual specificity phosphatase 4)
- TBX3 (T-box transcription factor 3)
- ZBED2 (zinc finger BED-type containing 2)
- ID4 (inhibitor of DNA binding 4)
- ANXA4 (annexin A4)
- PCK2 (phosphoenolpyruvate carboxykinase 2, mitochondrial)
- RND3 (Rho family GTPase 3)
- ZMAT3 (zinc finger matrin-type 3)
- SPRY1 (sprouty RTK signaling antagonist 1)
- CD24 (CD24 molecule)
- AUTS2 (activator of transcription and developmental regulator AUTS2)
- CPA3 (carboxypeptidase A3)
- ASS1 (argininosuccinate synthase 1)
- KRT20 (keratin 20)
- GSN (gelsolin)
- SMAD3 (SMAD family member 3)
- AMIGO2 (adhesion molecule with Ig like domain 2)
- ACKR3 (atypical chemokine receptor 3)
- FST (follistatin)
- S100A2 (S100 calcium binding protein A2)
- XIST (X inactive specific transcript)
- GAS6 (growth arrest specific 6)

Decreased expression (78):
- KIF18A (kinesin family member 18A)
- NEK2 (NIMA related kinase 2)
- MELK (maternal embryonic leucine zipper kinase)
- DEPDC1 (DEP domain containing 1)
- PTTG1 (PTTG1 regulator of sister chromatid separation, securin)
- DTL (denticleless E3 ubiquitin protein ligase adapter)
- TSPAN13 (tetraspanin 13)
- UBE2C (ubiquitin conjugating enzyme E2 C)
- EPCAM (epithelial cell adhesion molecule)
- S100A12 (S100 calcium binding protein A12)
- CCNA2 (cyclin A2)
- TARP (TCR gamma alternate reading frame protein)
- DCPH1 (damage control phosphatase 1)
- DLGAP5 (DLG associated protein 5)
- ESR1 (estrogen receptor 1)
- XBP1 (X-box binding protein 1)
- CDC25A (cell division cycle 25A)
- PGC (progastricsin)
- NUP98 (nucleoporin 98 and 96 precursor)
- PRC1 (protein regulator of cytokinesis 1)
- PBK (PDZ binding kinase)
- CENPU (centromere protein U)
- NT5DC2 (5'-nucleotidase domain containing 2)
- CDCA3 (cell division cycle associated 3)
- NHERF1 (NHERF family PDZ scaffold protein 1)
- SLC39A8 (solute carrier family 39 member 8)
- HSPH1 (heat shock protein family H (Hsp110) member 1)
- AKAP7 (A-kinase anchoring protein 7)
- NPY (neuropeptide Y)
- ASPM (assembly factor for spindle microtubules)
- SPC25 (SPC25 component of NDC80 kinetochore complex)
- RFC3 (replication factor C subunit 3)
- LRIG1 (leucine rich repeats and immunoglobulin like domains 1)
- BUB1 (BUB1 mitotic checkpoint serine/threonine kinase)
- POLE2 (DNA polymerase epsilon 2, accessory subunit)
- EXO1 (exonuclease 1)
- MCM10 (minichromosome maintenance 10 replication initiation factor)
- ISOC1 (isochorismatase domain containing 1)
- HLA-DQA1 (major histocompatibility complex, class II, DQ alpha 1)
- TOP2A (DNA topoisomerase II alpha)
- NCAPG (non-SMC condensin I complex subunit G)
- SMC4 (structural maintenance of chromosomes 4)
- CENPA (centromere protein A)
- PLAC8 (placenta associated 8)
- HSPA1A (heat shock protein family A (Hsp70) member 1A)
- CDKN2C (cyclin dependent kinase inhibitor 2C)
- UBE2S (ubiquitin conjugating enzyme E2 S)
- 1060P11.3
- BCLAF1 (BCL2 associated transcription factor 1)
- LTF (lactotransferrin)
- TMPO (thymopoietin)
- CFAP20 (cilia and flagella associated protein 20)
- ATAD2 (ATPase family AAA domain containing 2)
- RRM2 (ribonucleotide reductase regulatory subunit M2)
- ETNK1 (ethanolamine kinase 1)
- PLK1 (polo like kinase 1)
- HMMR (hyaluronan mediated motility receptor)
- SMC2 (structural maintenance of chromosomes 2)
- CDK1 (cyclin dependent kinase 1)
- RFC2 (replication factor C subunit 2)
- TSPYL5 (TSPY like 5)
- BAG3 (BAG cochaperone 3)
- MKI67 (marker of proliferation Ki-67)
- ABCD3 (ATP binding cassette subfamily D member 3)
- KIF20A (kinesin family member 20A)
- CENPF (centromere protein F)
- MYBL2 (MYB proto-oncogene like 2)
- BIRC5 (baculoviral IAP repeat containing 5)
- KIF14 (kinesin family member 14)
- TMED2 (transmembrane p24 trafficking protein 2)
- TPX2 (TPX2 microtubule nucleation factor)
- TCIM (transcriptional and immune response regulator)
- NCAPH (non-SMC condensin I complex subunit H)
- STMN1 (stathmin 1)
- SHCBP1 (SHC binding and spindle associated 1)
- ZWINT (ZW10 interacting kinetochore protein)
- DHCR24 (24-dehydrocholesterol reductase)
- SPAG5 (sperm associated antigen 5)
